Organism: Homo sapiens
Source: Harmonizome dataset LINCS L1000 CMAP CRISPR Knockout Consensus Signatures
Set type: gene perturbation
Association: gene-gene associations by differential expression of gene A following perturbation of gene B
Measurement: gene expression by L1000 assay

Increased expression (249):
CD40, TM9SF3, PDZD2, PTK2, CST3, EIF5A, TSPYL5, TCIM, NID1, H1-0, MYO5C, MSLN, ASNS, AKAP12, EEF1A2, ALDH1A1, CLU, WFDC2, SNCA, GNAS, SCNN1A, FRY, ECHDC2, BST2, TIMP1,
TNNC1, DNAJA3, SIAH2, ID1, ARID4A, KRT18, IFITM3, SYNGR3, NLGN4X, WARS1, PBX1, HEATR1, MLPH, IFI27, CPE, CYP4B1, CXCL9, SERPINA1, SIDT2, ADGRL2, PLD3, SLC43A3, EPHX1, IL13RA2, TFAP2C,
FLNA, SFTPD, MOXD1, SCG5, CDC20, UBE2S, APLP2, PLXNB2, ANO1, GOLM1, EPAS1, HERC5, NFIB, CFH, ADCY3, QKI, PON2, SELENBP1, NUCB1, SMARCA1, RNF130, HYOU1, FLRT3, MX1, LAMP3,
NMU, TGFB1, EDNRA, XIC, HERC6, AMPH, PDIA3, KLHL41, GANAB, MOAP1, SYBU, IDO1, FPGS, GRAMD1C, ATP2A2, SFTPB, DKK3, IARS1, TFPI2, IGF2BP3, SOX17, PRSS8, CFI, PCGF2, ACSL1,
TUBA1A, MYH10, PLBD1, MT2A, EHD3, CYRIA, PRMT1, MT1M, GSTP1, SERPINB9, MARCHF8, PLEKHB1, CADPS2, IFI44L, COL9A2, RNF167, PNMA8A, SLC39A8, TRIM28, LTBP4, MT1E, MFAP2, PSAP, ELAPOR1, MCM2,
CD302, CD81, ADGRG6, SLC34A2, FZD6, FUS, GALC, CACNA2D2, CYB5R2, USP13, NBL1, INPP5A, AOPEP, SLC19A2, CADM1, CX3CL1, PIK3CD, MAN1A2, PTBP1, HHEX, YARS1, RNF144A, MAPKAPK3, FGFR1, NBEA,
CAPNS1, NHS, GPC4, ATXN7L3B, PACSIN2, GZMB, BTBD3, CHAC1, NKX2-1, FOXO1, TFR2, GNPTAB, MEOX2, MT1F, GBP1, CYP2B6, POLR2I, TPM2, AZGP1, HLA-DPA1, USP11, DDOST, MB, EIF4H, MLLT11,
MAP3K7CL, RAPGEF2, ULK2, CRISPLD2, ECPAS, SFTPA2, PFKM, TMX4, RPS6KA2, PSIP1, CDS1, BAG3, MAGED1, SRPRA, H1-10, ANOS1, ERBB2, EGFL6, IQCK, FKBP1B, DEFB1, RAPGEF5, CHRDL1, HNRNPA1, C5AR1,
PPP1R15A, CDC34, SCGB1A1, GREB1, NPTX2, CTSH, LYZ, AURKB, RPS4Y1, CLDN10, CHN2, GCH1, NR4A2, ARHGAP29, GRB14, SLC16A5, MID1IP1, LMCD1, CALR, STK10, PPP2R1A, SIK1, TNNC2, COL4A5, ACAA1,
RBM38, RYR1, HDLBP, ISCA1, IL2RB, PSD3, METRN, LDLRAD4, PDLIM5, TSPYL4, HSPA5, RRBP1, PRUNE1, ISG15, LAPTM4B, SMC5, PPM1H, APBB2, TLE4, GNAI2, CDH3, STAT6, SLCO1B3, LOXL2

Decreased expression (250):
S100A8, AKR1C3, GAPDH, TIMM22, S100A9, IGFBP5, HTRA1, FABP4, POSTN, SCGB2A2, ITGA6, IPO13, IKBKE, SATB2, COMMD3, KRT20, TIMP3, COL6A3, CXCL14, CD9, PITX3, DSP, PI3, MARCKS, TNC,
BAMBI, MAP7, CCL20, MMP1, DAB2, SNX11, ACTA2, CDH17, SNAI2, FCGBP, AKR1C1, TRIM29, ANGPT1, ACOT13, SCGB1D2, FAM162A, LGALS4, DNMT3A, CA12, ZDHHC6, KRT17, SCD5, TRIB2, ABCG2, NDUFA6,
GLOD4, EVI2A, ANO10, TOX3, CYTL1, DNAJC15, PERP, TFF3, S100A7, POLG2, MYCN, CD58, HPGDS, MMP12, COX7A2, GOLT1B, GPA33, GAL, PCOLCE2, CES3, TSPO, MPHOSPH6, MAFB, CLDN8, AKR1C2,
CXADR, EAF2, HK2, CD3D, FN1, C3, TEX30, MAB21L2, CBX1, SLC26A2, H2BC5, TSPAN7, MYH11, EFHD1, TCTN2, LTF, RBX1, KRT14, SH2D1A, BBOX1, INSM1, MYB, KRT81, LYPLA1, GUCA2A,
MRPL13, MYLK, NVL, VIL1, SPINK2, ADM, SERPINB5, CCNG2, HSBP1, PSMD10, RND3, UQCRH, ABHD6, UCHL3, FABP1, THBS2, SNRPG, CLCA1, SELENOT, BTNL8, ATP5MC1, HSD11B2, ATP5F1C, ATP5MF, TMEM126B,
MRPL18, RPL26L1, COL5A1, POP5, CNIH4, MREG, ARHGDIB, SAR1B, ITGB4, SRGN, ASS1, NRCAM, CTSD, CASP10, COX7B, CLCA4, CRIPT, KRT15, EMP1, IFNGR1, CXCL8, HOXC6, REXO2, LCP1, PLIN1,
PCK1, CXCL3, TMEM158, APOD, USH1C, NEAT1, DAAM1, MXI1, USP7, LGALS3, CCDC90B, THBS1, P2RX5, CTSK, BTG1, GBA3, CHRNA3, FZD7, RCAN1, ZNF706, WSB1, EIF4A2, PDCD10, DPEP1, COMMD9,
TGFBR2, GSTO1, HSP90AA1, ZG16, TPRKB, SLC14A1, ARL6IP5, SERPINE2, A2M, MYLIP, PIN1, WASHC3, CSTB, TDP2, A1CF, SDHD, BTF3P11, CLIC4, SLC26A3, PRDX3, H1-2, SPINK1, FERMT1, MZB1, SLC2A5,
PECR, ATP6V1D, HSPA1A, ATP5PD, RBM34, TM4SF20, EDN1, GBE1, PIP, F2RL1, H2AC8, CIDEA, HSD17B8, PMP2, MBD2, BHLHE41, NOX1, HNMT, PLPP3, NSG1, ZNF253, PHF1, KRT6A, CCNA1, LMBRD1,
ADARB1, ARL4C, MPC2, CEMIP, ASCL1, ASPA, MRPL48, MRPL35, MEP1A, DEPTOR, NDRG1, SLC20A1, TAGLN, ATOX1, CST7, FABP5, CD84, MINK1, DLEU1, COX5B, CIAO3, MAT2B, COMMD8, FST, SRSF10

Set: RUFY4
RUN and FYVE domain containing 4 (NCBI Entrez Gene Database, 285180)
Link: https://ncbi.nlm.nih.gov/gene/285180
